Set: K562 FLUOROURACIL 1ΜM 24H
Species: Homo sapiens
Database: Enrichr library Sciplex Drug Perturbation Signatures 2025
Set type: genes differentially expressed after treatment with a drug or compound
Resource: https://jaspar.elixir.no/

Up-regulated or higher (499):
CBFB, TBCK, PLEC, SBF2, PSMD4, FLOT1, MTIF2, CELF2, PPP6R3, SLC27A2, ABL1, POLE, HBS1L, CEPT1, MTDH, SNX29, SMC4, SCLT1, RBM20, CEP83, LCOR, ARHGAP6, UBAP1, YY1AP1, NT5DC3,
ARID1A, RIPK1, R3HDM1, PRRC2C, FAM53C, RORA, MCM8, NUP153, IQGAP1, POGLUT3, YES1, ARG2, PLCB1, ADGRB3, CCDC88A, GAPDH, AHI1, SHPRH, KTN1, EXPH5, STIM1, CALR, CD164, UBE2E1, NFE2L2,
SNX25, LDHB, FTH1, ACD, SUN2, PHIP, TCEA1, RFESD, STXBP5, BRD2, MED15, SP3, ARHGEF2, CASS4, PTPRC, AFF4, TNRC6A, NLE1, FUS, U2SURP, AFF1, GATA1, TTC27, E2F3, PPARGC1B,
DDX6, CMIP, RELCH, KAT6A, MAST2, MED24, CYSTM1, IFRD1, DIAPH3, MAML2, MTOR, EIF2S3, ATP1B3, KLHL36, FBXW7, ANO6, ESYT1, ATP2C1, ZMPSTE24, UQCRC2, SMAD3, PHTF2, YIPF4, DOCK2, NBAS,
ELF2, MTPN, HNRNPD, PTTG1IP, PDIA6, SCAP, SLC25A40, PTP4A2, PDCD6, MFGE8, KLHL18, LYPLA1, ZC3HAV1, QPRT, FLNB, KPNB1, PRIM2, PMEPA1, L2HGDH, PIP5K1A, KIF5B, ADAMTS6, FANCD2, ERC1, GAB3,
CNKSR3, GSTK1, CHD1, RAB31, TOP2A, KDM6A, VPS72, CAMKMT, ATL2, UBXN7, ULK4, PCMTD1, CFAP161, SNRPD3, CEP350, CRPPA, CYRIB, GALNT12, FXYD5, SEPTIN11, PCCA, ECI1, TAF15, HIPK2, MGAT5,
RBM39, PPIL2, PROC, KIF18A, TANGO2, ZCCHC7, PUM1, CMC2, CDH12, METTL15, KMT2C, BRD1, ANKRD12, CCDC93, XIAP, HNRNPK, NECTIN2, RPS14, HUWE1, TAOK3, PPP3CC, TOP1, ATOSA, ASPM, MASTL,
TM9SF4, AKAP11, XRN1, RPL37, MLEC, VPS54, PTK2, KIF13A, ARHGEF12, PTPN7, HS2ST1, PHF12, SAE1, CRADD, NUCKS1, CHKA, SEL1L3, FLNA, ODR4, PIAS1, KLHL5, SSX2IP, SMIM44, PPP2R5E, DNAJC3,
PCMT1, BAZ1B, POLA1, ZSCAN5A, DMXL1, PPA1, IGF2R, RNF138, IP6K1, SLMAP, XPR1, CYTH1, SUFU, LARS1, PLEKHA5, COA1, SLC6A8, BLTP1, WDR44, WWC2, ATM, PSMA4, H2AZ2, GDF15, CHD4,
ESF1, THRAP3, CUL4A, LRRFIP2, HIP1, SPRED1, RAB3GAP2, NAMPT, CTPS2, MARCHF8, SLC25A1, AMMECR1, AZIN2, CCS, VDAC2, CAND1, SNAP23, VPS13D, SLC2A13, PIBF1, ARID3A, MAP4K3, MAN1A1, DIPK1A, SNX14,
PSME3, SNU13, ARL6IP6, GTF2B, RYBP, TMEM192, TCEANC2, CA8, ANAPC16, ZNF644, KATNIP, ITSN2, PARD3, SUPT3H, AAK1, NUSAP1, RAB10, UBE3C, RHOBTB3, HOXB4, LIN54, AP3M1, TTC28, WASF2, RIOK3,
IGF2BP3, DECR1, TNFRSF10B, MYO1D, RBBP7, DIAPH1, ANKRD11, MBNL1, NACA, HIBADH, NUP98, SMYD3, RFC2, MYO9B, QKI, SMAP2, NDUFS5, PSME4, SNX9, KNL1, ACOT13, VKORC1L1, PTBP3, RPS6KC1, RAD23B,
RUNDC1, DNAJC7, PTPRA, GULP1, FRYL, PDLIM5, NOC3L, TFDP2, TDRD3, RPS2, MYO19, SLC25A13, PRKDC, PGRMC2, SMC6, BRD4, PICALM, GTSF1, CLHC1, CARD8, LIMS1, TMEM41A, LNPEP, SIPA1L1, MGA,
MAP2K5, GLG1, AKAP10, NQO2, PEAK1, RAB8B, PRKAR2A, ZMYM4, P4HB, FYN, AFTPH, NIPBL, MYO18B, FBXO11, GOLM2, CALN1, TEC, TGFB1, KHSRP, ZNF789, ZC3H18, C2CD2, SLCO2B1, TSEN54, TOR1B,
LRCH1, BRWD1, TIAM2, CLYBL, SMC3, FBXL13, JMY, GLB1, BLTP3A, SELENOI, RPL31, SQSTM1, UBR3, TRA2A, NUB1, MCTS1, METTL4, POLR2E, MYO16, UFL1, WAC, CLOCK, EXOC3L2, AVL9, IGF2BP2,
HBE1, TNRC18, CELSR2, ADAM17, LPCAT2, ATP5F1B, ZEB2, TBC1D5, RAPGEF2, RPL27, LUC7L, PCNX4, MCM7, SEPTIN9, SLC38A5, PLCL1, ATP6V1H, ADGRE5, ATP6V1D, PHF21A, CPEB4, MCFD2, GART, CDC42BPA, NUP210,
AP2A1, TMUB1, GMPR, RBBP6, RNF145, NEMF, CHFR, NSD3, RPLP1, RAP1B, EDARADD, GALNT15, NAA15, KMT5B, ZNF451, CALU, DUT, USP34, PIK3CB, GABRG3, DNAJB14, SIMC1, EXO1, SACK1A, RPS9,
CDC14A, GRB2, MANBA, HMBOX1, CD2AP, MACROD1, MAP2K2, PARD3B, ELL, ATG5, B4GALT1, TRIM38, DTL, ZNF292, ARL15, NIBAN1, BUD23, SSBP2, DNAJC5, FBXO34, CAPZA1, PRAME, HBA2, DNAJB6, QTMAN,
PEX7, SCAF11, WASHC2C, ARHGAP5, TPR, LDAH, SEMA4B, SPC25, SERPINH1, MMS22L, ARID4B, BMP2K, NMU, RBMX, WAPL, DGCR2, ARL8B, ANKIB1, ABI2, DGKH, MCM10, PIP4K2A, SPPL3, RNASE1, PTGES3,
POLR1F, TMF1, TUSC3, DOCK8, PSMD13, MGST3, SAFB2, NMT2, MARCHF5, PRC1, SFTPA2, KIAA1328, TCOF1, ST6GALNAC1, PITPNA, WDR70, ASAP1, SSBP1, ST3GAL3, NUDT3, HDAC4, RPL32, ANK3, CAPN7

Down-regulated or lower (499):
ABHD18, ABL2, ACACA, ACADM, ACAP2, ACIN1, ACSL4, ACSS2, ACTL6A, ACTN4, ADAMTS3, ADD3, AGAP3, AGFG1, AHCYL1, AHCYL2, AKIRIN1, ALDOC, ANKS1A, ANO10, ANP32A, AP1G1, AP3B1, APPBP2, ARFGEF2,
ARHGAP18, ARHGAP21, ARIH1, ASH1L, ATAD3A, ATG10, ATG7, ATL3, ATP11A, ATP6V0A1, ATP6V0A2, ATXN10, ATXN2, ATXN7L1, BAZ1A, BICRAL, BLM, BRAF, BRCA2, BRIP1, CAB39, CADM2, CAPN2, CARD11, CASP8AP2,
CBFA2T3, CCAR1, CCDC12, CCDC47, CCDC57, CCNI, CCNY, CCT2, CD46, CDC25C, CDC42SE2, CDCA2, CDKAL1, CENATAC, CENPE, CENPK, CEP295, CHD8, CHD9, CLASP1, CMC1, CMC4, CMSS1, CNOT10, COMMD10,
COPA, CPED1, CR1L, CRKL, CSE1L, CSNK1G2, CTBP2, CTNNA1, CTSC, CUX1, CYFIP1, DCAF5, DCAF6, DCHS2, DCUN1D4, DENND1A, DFFA, DHDDS, DHRS3, DICER1, DIS3L2, DLG1, DMXL2, DNAJC9, DNASE1,
DNM2, DNMT1, DNMT3B, DOCK9, DOK7, DPM1, DPP8, DST, DTNBP1, ECHDC1, ECPAS, EGLN1, EHBP1, ELAPOR2, ELOVL5, ELP4, EMC3, EMP3, ENO1, EPB41, EPB41L5, EPS15, ESD, ESYT2, ETFA,
EXOC4, EXOC6, FAM117A, FAM13A, FAM178B, FAM234A, FANCI, FASTKD1, FBXO38, FBXW8, FDFT1, FDPS, FERMT3, FGF13, FHIT, FNBP1, FNDC3A, FRMD3, FRRS1, FXR1, GAB2, GAK, GALNT10, GFOD2, GGA2,
GLMN, GNGT1, GNPDA1, GOLPH3, GPBP1L1, GPCPD1, GSK3B, HACD3, HAUS6, HBG2, HDAC1, HDAC5, HECTD4, HILPDA, HMGCL, HNRNPA3, HNRNPC, HNRNPU, HP1BP3, HPCAL1, HPRT1, HSP90AB1, IARS2, IDE, IGF1R,
ILRUN, IMMP2L, INTS4, ITCH, ITFG2, ITGA5, JAK1, JAK2, JMJD1C, KANSL1, KATNBL1, KAZN, KCNQ5, KCTD20, KDM2A, KDM2B, KDM3B, KDM5B, KIF2A, KLHDC10, KMT2E, KMT5A, KPNA1, KRIT1, KRT8,
LAMP2, LARP1, LEPROT, LMBR1, LMBRD1, LNPK, LSM14A, LUC7L3, MAP1B, MAP3K2, MAP3K5, MAPK6, MAPKAPK5, MARCHF3, MBNL2, MCCC1, MCM4, MCPH1, MECP2, MEIOB, METTL16, METTL2B, METTL8, MIB1, MICU2,
MINDY2, MKLN1, MLLT10, MOB1B, MPHOSPH10, MRPL13, MSI2, MSMO1, MTCL1, MTF2, MTFR1, MTHFD1L, MTMR3, MYDGF, MYH9, MYSM1, N4BP2L2, NAA25, NAPG, NCALD, NCKAP1, NCOA1, NCOA3, NCOR2, NDC1,
NDFIP1, NDUFS4, NEBL, NFATC3, NFIA, NKTR, NLK, NLRP1, NOP58, NRDC, NSD1, NSD2, NSMCE2, NT5C2, NUP155, NUP188, NUP214, NVL, OGA, ORC3, OSBPL3, OSBPL9, OTUD7B, P4HA1, PABPC1,
PACSIN2, PAFAH1B1, PAN3, PANK3, PARP4, PARVB, PCDH9, PCED1B, PDIA3, PDLIM7, PELI1, PFKFB3, PFKP, PFN1, PHACTR4, PHKB, PI4KA, PI4KB, PIEZO1, PIF1, PIP5K1B, PJA2, PKIB, PKM, PLIN4,
PNPT1, POM121C, PPARD, PPFIA1, PPM1E, PPM1F, PPP1R12A, PPP2R2D, PPP2R5A, PPP2R5C, PPP4R3B, PPP6R2, PRELID2, PRKAA1, PRKCA, PRKCB, PRKN, PRMT3, PSMA1, PSMF1, PTGES2, PTPN12, PTPN2, PTPRS, PUM2,
PUS7, QRICH1, R3HDM2, RAB1A, RAB5A, RABGAP1L, RAD51B, RASSF3, RBM10, RBM19, RBM26, RBSN, RELN, RERE, REV3L, RFWD3, RFX3, RHBDD2, RMND5A, RNF217, RNFT2, RPL19, RPL28, RPL30, RPL34,
RPL35A, RPL36, RPL6, RPL7A, RPL7L1, RPLP0, RPRD1A, RPS19, RPS23, RPS8, RPSA, RUNX1, S100PBP, SAFB, SAMSN1, SCAF4, SCAND3, SCARB1, SCFD1, SCFD2, SEC11A, SEH1L, SERINC5, SERP1, SET,
SETD2, SETD5, SF3B3, SFSWAP, SGMS1, SH2B3, SIL1, SLC16A1, SLC25A21, SLC25A37, SLC27A5, SLC35D4, SLC35F5, SLC38A1, SLC7A5, SLF2, SLTM, SMARCA2, SMG6, SMURF1, SNRNP40, SNX2, SOAT1, SON, SPAG9,
SPATS2, SPG11, SPRED2, SPTLC2, SSBP3, ST8SIA6, STARD4, STAT3, STK24, STRN3, STT3B, SUB1, SUMF1, SUN1, SYNRG, TAC4, TAF1, TBC1D14, TBC1D20, TBC1D22B, TCF12, TCF25, TCF3, TCF7L2, TENM1,
TET1, TET3, TFCP2, TFRC, TGFBR3, THADA, THOC1, THSD4, TLK1, TLN1, TM9SF3, TMEM116, TMEM120B, TMEM135, TMEM63B, TMEM87B, TNIK, TNRC6B, TPD52L2, TPI1, TPM3, TRIM24, TRIM28, TRIM4, TRIM56,
TSPAN14, TTC3, TTC7B, TUBD1, TUG1, TXN2, TXNRD2, TYW1, UBA2, UBE2D2, UBE2D3, UBE2L3, UBN2, UBP1, UBR1, UBR4, UBXN4, UFD1, UQCC1, USP15, USP32, USP33, USP47, USP48, USP49,
USP8, UVRAG, VAPB, VPS13B, VPS39, WDR20, WDR26, WDR3, WSB1, XPOT, XRCC2, YEATS2, YME1L1, YTHDF2, ZFR, ZKSCAN1, ZNF106, ZNF195, ZNF282, ZNF496, ZNF518A, ZNF609, ZNF638, ZNF782
